butirosin-6080
Homo sapiens, Harmonizome dataset CMAP Signatures of Differentially Expressed Genes for Small Molecules

Set type: small molecule perturbation
Association: gene-small molecule associations by differential expression of gene following small molecule perturbation
Measurement: gene expression by microarray

Increased expression (99):
CDH6 MS4A1 BCL2 VNN1 ADAM3A EGR4 THRB GSDMD CXCR4 TMOD1 GSTT4 LPAR3 ACAA2 PKNOX1 KIR2DS4 MCPH1 PCDHB1 RBFOX1 ARHGEF10 CYTH4 SHISAL1 VILL MYT1 FBXW10B KLF6
GUCA2B TAGLN3 C19orf73 CR1 SERPINB3 UNC5B WDR33 PAX8 EPHB2 PGGHG CDH2 TMPRSS15 BMP1 TRIL HTR1F C1QTNF1 CACNB1 APOE DMP1 PPP1R1A USP22 WNT8B RAB14 KHSRP GUCY1A2
PRKAA2 DST DOK2 SLC12A4 TTC38 LDB3 ALOX5AP GRK5 FCAR IDI2-AS1 PTGIS PTPN1 GPR153 LEPR ATXN8OS SLAMF1 SPN LEFTY2 ARVCF LAMA4 ALDH7A1 FABP3 OLIG2 ZFHX4 ALDOB
MAP4K2 FAM234B ZMYND10 ELOVL5 RPH3A POU3F4 LAMB4 ASCL1 RBBP4 TNFRSF13B SAA3P MEG3 SIX3 FEZ2 HNF4A PDGFRB BTF3P11 IGHM PDPN EPYC HYAL1 RSPH14 LGALS8 ANK1

Decreased expression (95):
ADAM23, ADCY6, AFAP1, AFF4, ALS2CL, ARHGEF1, ARRB1, C5AR2, CBX7, CDKN2D, CES3, CFAP45, CHKB, CIDEB, CLUHP3, CSF1R, CTDP1, CYP2B7P, ENTREP1, ERCC6, ERN1, FLJ11710, FOXJ2, GAS6, GMPR,
GNG4, GTPBP2, H1-3, H4C6, HDAC5, HS3ST3A1, IFI35, IFNAR1, IL12RB1, INPP5J, IQCC, KDM8, KIF13A, KIR2DS1, KPNA5, LAX1, LPXN, LRRC61, LY6G6C, LYL1, METTL2B, MMP3, MRPL52, MSI1, MYLK,
NCALD, NME5, NOD1, NTF3, PEX26, PLEKHA6, PMCH, POMT2, PPT2, PTPRCAP, QSER1, RAB3IL1, RAB40C, RAPSN, RFXAP, RLN1, RPL23AP32, RUSC2, S100A2, SDC3, SEMA6D, SLC67A1-AS, SMCO4, SNX15, STAG3,
STK16, SYT17, TAB1, TARP, TCTN2, TDRD7, TINF2, TMEM242, TNS2, TRIM21, TUBA3C, UBQLN4, VWA1, WDR62, WNT10B, ZFYVE9, ZIC3, ZNF10, ZNF606, ZNF804A
